Silenced gene: LARGE2
Species: Homo sapiens
Database: CM4AI KOLF21J CRISPRi Gene Perturbation Atlas, Harmonizome

Up-regulated genes (216):
ACY3, ADAM12, ADAM29, ADGRD1, ADIPOR1, ADRA1B, ADRB3, ALDH3A1, ALLC, AMBP, ANKRD61, ANXA2R, ARHGAP25, ARHGDIB, ARX, ASB12, ASB5, ATOH1, BTC, C13orf46, C16orf78, C2orf72, C5orf46, C8orf74, CA10,
CA12, CA6, CAPS2, CAPSL, CASP4, CATIP, CD27, CDH5, CDIP1, CDKN2C, CEBPE, CELA1, CHAT, CILK1, CLIC3, CLRN1, CNTN6, CPA2, CPOX, CRYBA1, CSNK1G2, CTSS, CTSW, DCC, DDN,
DEFB108B, DEFB123, DHH, DMBX1, DSG3, DUOX2, DUSP8, DYNLRB2, EDN3, EGFL6, EPCIP, EPX, ERICH6B, FAM177B, FAM3D, FAM90A12, FBXW10, FCN3, FOXA2, GAGE2A, GALNTL5, GATA4, GATA6, GBP4, GIPC2,
GIPC3, GKAP1, GLYAT, GLYATL1B, GLYATL3, GNRH2, GOLGA7B, GOLGA8R, GPBAR1, GPR62, GPT, GRM5, GSDMD, GSTA1, H2AC4, H4C16, HAL, HEMK2, HPR, IL17B, IL33, INTS5, IQCF3, IRS1, ITGAX,
KBTBD12, KCNC2, KRT222, KRTAP10-7, LANCL3, LILRA4, LMX1A, LPCAT1, LRBA, LRP8, LRRC14B, LRRC24, LRRC56, LRRD1, LY6K, LY96, LZTFL1, MAGED4B, MAP4K5, MILR1, MINDY4B, MKI67, MRC1, MROH2A, MS4A1,
MS4A5, MYEOV, NEDD9, NKAIN4, NPFFR1, NPIPA3, NSG2, OR5H6, P2RY13, P3H4, PARP9, PBOV1, PCDHA11, PCDHB10, PCDHGB5, PF4V1, PHF23, PIK3C2G, PLCL2, PMCH, POLA1, POLB, PPM1D, PRMT8, PRPF4,
PRSS53, PRSS54, PRSS57, PSD2, PSMC3IP, PTGER2, RAB14, RESP18, RFC4, RFTN1, RIIAD1, RNF148, RUFY2, SCRT2, SERPINA10, SHC4, SIRPB1, SLC17A5, SLC25A41, SLC38A3, SMARCC1, SP110, SPIDR, SPNS3, SRD5A2,
SREBF1, SRL, STRN4, SYDE1, TAFA3, TBX22, TBX5, TCHH, TEAD3, TEKT2, TEX48, THBS1, TIMD4, TLR8, TMED6, TMEM215, TMPRSS13, TMPRSS15, TNFRSF14, TNFRSF17, TNIP3, TRADD, TRIM7, TRPC7, TRPM8,
TYROBP, UBXN1, UMODL1, USP26, VAV1, VPS37C, VXN, WDR97, WFDC13, WFDC8, ZAR1L, ZC3H6, ZNF541, ZNF543, ZNF610, ZNF764
